Organism: Homo sapiens
Source: Harmonizome dataset CMAP Signatures of Differentially Expressed Genes for Small Molecules
Set type: small molecule perturbation
Association: gene-small molecule associations by differential expression of gene following small molecule perturbation
Measurement: gene expression by microarray

Increased expression (98):
- ABCA11P (ATP binding cassette subfamily A member 11, pseudogene)
- ACVR1B (activin A receptor type 1B)
- AK2 (adenylate kinase 2)
- AP2A2 (adaptor related protein complex 2 subunit alpha 2)
- ARHGAP11A (Rho GTPase activating protein 11A)
- ARK2N (arkadia (RNF111) N-terminal like PKA signaling regulator 2N)
- ARVCF (ARVCF delta catenin family member)
- ASB9 (ankyrin repeat and SOCS box containing 9)
- ATM (ATM serine/threonine kinase)
- ATRN (attractin)
- BCL11B (BCL11 transcription factor B)
- BEX4 (brain expressed X-linked 4)
- BRD3 (bromodomain containing 3)
- BRINP2 (BMP/retinoic acid inducible neural specific 2)
- BTN2A1 (butyrophilin subfamily 2 member A1)
- C3orf52 (chromosome 3 open reading frame 52)
- CBR4 (carbonyl reductase 4)
- CCDC22 (CCC complex scaffolding subunit CCDC22)
- CCNG2 (cyclin G2)
- CCSER2 (coiled-coil serine rich protein 2)
- CD302 (CD302 molecule)
- CENPQ (centromere protein Q)
- CLASP2 (cytoplasmic linker associated protein 2)
- CLK1 (CDC like kinase 1)
- CSRP2 (cysteine and glycine rich protein 2)
- CUL2 (cullin 2)
- DOCK1 (dedicator of cytokinesis 1)
- DSE (dermatan sulfate epimerase)
- DTNA (dystrobrevin alpha)
- EHHADH (enoyl-CoA hydratase and 3-hydroxyacyl CoA dehydrogenase)
- ELK3 (ETS transcription factor ELK3)
- ETNK1 (ethanolamine kinase 1)
- F2RL1 (F2R like trypsin receptor 1)
- GALNT12 (polypeptide N-acetylgalactosaminyltransferase 12)
- GCA (grancalcin)
- GINS3 (GINS complex subunit 3)
- GIT2 (GIT ArfGAP 2)
- GOLGA8B (golgin A8 family member B)
- GRB7 (growth factor receptor bound protein 7)
- HNRNPUL2 (heterogeneous nuclear ribonucleoprotein U like 2)
- HS3ST3A1 (heparan sulfate-glucosamine 3-sulfotransferase 3A1)
- IDH3G (isocitrate dehydrogenase (NAD(+)) 3 non-catalytic subunit gamma)
- IRF2 (interferon regulatory factor 2)
- JUN (Jun proto-oncogene, AP-1 transcription factor subunit)
- KAZALD1 (Kazal type serine peptidase inhibitor domain 1)
- KLF3 (KLF transcription factor 3)
- LIMCH1 (LIM and calponin homology domains 1)
- LIMK1 (LIM domain kinase 1)
- LRRFIP1 (LRR binding FLII interacting protein 1)
- MGAT3 (beta-1,4-mannosyl-glycoprotein 4-beta-N-acetylglucosaminyltransferase)
- MID1 (midline 1)
- MYL4 (myosin light chain 4)
- NNT (nicotinamide nucleotide transhydrogenase)
- PAFAH1B1 (platelet activating factor acetylhydrolase 1b regulatory subunit 1)
- PGAP1 (post-GPI attachment to proteins inositol deacylase 1)
- PHLDA1 (pleckstrin homology like domain family A member 1)
- PLA2G3 (phospholipase A2 group III)
- PLSCR1 (phospholipid scramblase 1)
- PNISR (PNN interacting serine and arginine rich protein)
- PRKCA (protein kinase C alpha)
- PSMB2 (proteasome 20S subunit beta 2)
- PTCH1 (patched 1)
- PTK6 (protein tyrosine kinase 6)
- RNMT (RNA guanine-7 methyltransferase)
- RPS6KA5 (ribosomal protein S6 kinase A5)
- SAFB2 (scaffold attachment factor B2)
- SCN1B (sodium voltage-gated channel beta subunit 1)
- SEMA6A (semaphorin 6A)
- SH3BP2 (SH3 domain binding protein 2)
- SLC35A2 (solute carrier family 35 member A2)
- SMC4 (structural maintenance of chromosomes 4)
- SMCHD1 (structural maintenance of chromosomes flexible hinge domain containing 1)
- SNX1 (sorting nexin 1)
- SOCS5 (suppressor of cytokine signaling 5)
- SOD2 (superoxide dismutase 2)
- SOX13 (SRY-box transcription factor 13)
- SPINK5 (serine peptidase inhibitor Kazal type 5)
- SRI (sorcin)
- SSPN (sarcospan)
- STAG3L4 (STAG3 cohesin complex component like 4 (pseudogene))
- SUGP1 (SURP and G-patch domain containing 1)
- TADA2A (transcriptional adaptor 2A)
- TAX1BP1 (Tax1 binding protein 1)
- TFE3 (transcription factor binding to IGHM enhancer 3)
- THBD (thrombomodulin)
- TNK1 (tyrosine kinase non receptor 1)
- TRAK1 (trafficking kinesin protein 1)
- TRAM1 (translocation associated membrane protein 1)
- TSFM (Ts translation elongation factor, mitochondrial)
- UBAP1 (ubiquitin associated protein 1)
- UBAP2L (ubiquitin associated protein 2 like)
- UBE2NL (ubiquitin conjugating enzyme E2 N like (gene/pseudogene))
- VAMP1 (vesicle associated membrane protein 1)
- WDR25 (WD repeat domain 25)
- WWP2 (WW domain containing E3 ubiquitin protein ligase 2)
- WWTR1 (WW domain containing transcription regulator 1)
- ZNF606 (zinc finger protein 606)
- ZNF93 (zinc finger protein 93)

Decreased expression (100):
THOC6, IP6K1, ADAP2, FAM50A, RHBDF2, PLEKHM2, CRIP2, PRR3, SLC17A5, MRM1, MRNIP, PSMC3, PLPP2, SLC25A1, RNF123, MPDU1, MICAL3, EPHX1, RNASEL, RHOG, FAAH, KDELR1, NDE1, SLC25A28, SND1-IT1,
ENO2, DPM2, ZMAT5, SPSB1, CIC, TLE5, DHRS11, PIGQ, HOXC11, PIN1, SMG9, GPX4, UBE2S, ERI3, SH3GLB2, SMARCB1, CDT1, PSENEN, RAD9A, L2HGDH, DBNDD1, KLHL21, NOS1AP, PGD, POLD4,
MED9, TPST2, EXD3, GAA, CLIC3, TECR, UNC119, ZNF768, GPX3, BLOC1S1, ZNF654, SH3BGRL3, C8orf33, HS1BP3, UROS, SOX12, MTHFSD, TRPM4, ASPSCR1, PODXL2, MUC3B, SEMA4A, METTL8, GNB2, TM7SF2,
HDAC5, SIRAL2, EDC4, USP20, DEAF1, MOSPD3, DYNC2I1, TMEM214, MTCL1, SLC35H1, MAN2C1, FHIP2B, OR7E156P, APEH, QTRT1, TMUB2, DDA1, AURKB, ATG2A, LHX1, CDC37, AP4M1, PTPRU, MAP7D1, P2RX4

Set: SB-202190-6909
